# CPC007 PC3 24H-ncgc00183236-01-10.0

Organism: Homo sapiens
Source: Enrichr library LINCS L1000 Chem Pert
Set type: genes differentially expressed after treatment with a drug or compound
Resource: https://clue.io/

Up-regulated or higher (46):
AAGAB, ARF6, CFAP68, CRTAP, DUSP6, EXT1, FOXM1, GLUL, HTR5A, HUS1, IDH3B, IGF1R, IL16, INTS9, L1CAM, MAPRE3, MTMR7, NBR1, NEU2, NOS2, NOTCH2, NPEPL1, NPM1, NPRL3, NR2E3,
NR4A2, NRXN2, OGFOD1, OR10J1, PATJ, PPFIBP2, PPIA, PRKCI, PRPF4, PTN, PWP1, REEP4, SYNRG, TALDO1, TANC2, TBC1D1, TCF12, TCP10L3, TERF1, WNT7A, WSB2

Down-regulated or lower (33):
- CCL22 (C-C motif chemokine ligand 22)
- BLVRA (biliverdin reductase A)
- COL8A1 (collagen type VIII alpha 1 chain)
- DOCK2 (dedicator of cytokinesis 2)
- DNAH17 (dynein axonemal heavy chain 17)
- BIN1 (bridging integrator 1)
- HAGH (hydroxyacylglutathione hydrolase)
- HLF (HLF transcription factor, PAR bZIP family member)
- HLTF (helicase like transcription factor)
- EEF1D (eukaryotic translation elongation factor 1 delta)
- ESRRA (estrogen related receptor alpha)
- ATP2B2 (ATPase plasma membrane Ca2+ transporting 2)
- GLI2 (GLI family zinc finger 2)
- CELF2 (CUGBP Elav-like family member 2)
- GRIN2C (glutamate ionotropic receptor NMDA type subunit 2C)
- DHRS2 (dehydrogenase/reductase 2)
- DEPDC5 (DEP domain containing 5, GATOR1 subcomplex subunit)
- PSMC6 (proteasome 26S subunit, ATPase 6)
- ADGRB3 (adhesion G protein-coupled receptor B3)
- FAM222B (family with sequence similarity 222 member B)
- ATXN7L1 (ataxin 7 like 1)
- CIB2 (calcium and integrin binding family member 2)
- ASMT (acetylserotonin O-methyltransferase)
- TIMELESS (timeless circadian regulator)
- SATB1 (SATB homeobox 1)
- ZNF586 (zinc finger protein 586)
- CEBPE (CCAAT enhancer binding protein epsilon)
- SMC4 (structural maintenance of chromosomes 4)
- CCL19 (C-C motif chemokine ligand 19)
- NALF2 (NALCN channel auxiliary factor 2)
- TFDP1 (transcription factor Dp-1)
- HNRNPH2 (heterogeneous nuclear ribonucleoprotein H2)
- ARRB2 (arrestin beta 2)
